Set: BRD-K58306044_-666_A549_6.0_h_10.0_um
Species: Homo sapiens
Database: Harmonizome dataset LINCS L1000 CMAP Signatures of Differentially Expressed Genes for Small Molecules
Set type: small molecule perturbation
Association: gene-small molecule associations by differential expression of gene following small molecule perturbation
Measurement: gene expression by L1000 assay

Increased expression (73):
- JCHAIN (joining chain of multimeric IgA and IgM)
- SIK1 (salt inducible kinase 1)
- IGFBP7 (insulin like growth factor binding protein 7)
- PIK3CB (phosphatidylinositol-4,5-bisphosphate 3-kinase catalytic subunit beta)
- IGLV3-19 (immunoglobulin lambda variable 3-19)
- RHOB (ras homolog family member B)
- MYOF (myoferlin)
- UBE2A (ubiquitin conjugating enzyme E2 A)
- CDH1 (cadherin 1)
- SERPINB9 (serpin family B member 9)
- CTSH (cathepsin H)
- BIRC3 (baculoviral IAP repeat containing 3)
- RPS11 (ribosomal protein S11)
- RFTN1 (raftlin, lipid raft linker 1)
- SERPINB2 (serpin family B member 2)
- KLF9 (KLF transcription factor 9)
- MTSS1 (MTSS I-BAR domain containing 1)
- MAFF (MAF bZIP transcription factor F)
- TYRP1 (tyrosinase related protein 1)
- SPINT2 (serine peptidase inhibitor, Kunitz type 2)
- IL6ST (interleukin 6 cytokine family signal transducer)
- CAV1 (caveolin 1)
- IGLJ3 (immunoglobulin lambda joining 3)
- RCAN2 (regulator of calcineurin 2)
- CALML5 (calmodulin like 5)
- TLK2 (tousled like kinase 2)
- THBS1 (thrombospondin 1)
- MAPT (microtubule associated protein tau)
- NR4A2 (nuclear receptor subfamily 4 group A member 2)
- FGG (fibrinogen gamma chain)
- DUSP5 (dual specificity phosphatase 5)
- ZEB2 (zinc finger E-box binding homeobox 2)
- IGHD (immunoglobulin heavy constant delta)
- HERPUD1 (homocysteine inducible ER protein with ubiquitin like domain 1)
- CLIC4 (CLIC family member 4)
- PDZK1 (PDZ domain containing 1)
- MAP7 (microtubule associated protein 7)
- CCL2 (C-C motif chemokine ligand 2)
- ATF3 (activating transcription factor 3)
- EZR (ezrin)
- PHACTR2 (phosphatase and actin regulator 2)
- DUSP1 (dual specificity phosphatase 1)
- PER1 (period circadian regulator 1)
- HMGA2 (high mobility group AT-hook 2)
- SAT1 (spermidine/spermine N1-acetyltransferase 1)
- SLC27A3 (solute carrier family 27 member 3)
- KLHL9 (kelch like family member 9)
- CCL20 (C-C motif chemokine ligand 20)
- AREG (amphiregulin)
- SERPINE1 (serpin family E member 1)
- GREM1 (gremlin 1, DAN family BMP antagonist)
- IGKV4-1 (immunoglobulin kappa variable 4-1)
- CTSS (cathepsin S)
- NR4A3 (nuclear receptor subfamily 4 group A member 3)
- SHTN1 (shootin 1)
- AMD1 (adenosylmethionine decarboxylase 1)
- RGCC (regulator of cell cycle)
- FZD5 (frizzled class receptor 5)
- TIPARP (TCDD inducible poly(ADP-ribose) polymerase)
- MAPKAPK3 (MAPK activated protein kinase 3)
- TSC22D3 (TSC22 domain family member 3)
- SMS (spermine synthase)
- 1060P11.3
- STC2 (stanniocalcin 2)
- PCK1 (phosphoenolpyruvate carboxykinase 1)
- CD47 (CD47 molecule)
- EREG (epiregulin)
- SLC27A2 (solute carrier family 27 member 2)
- XBP1 (X-box binding protein 1)
- IGHM (immunoglobulin heavy constant mu)
- PEA15 (proliferation and apoptosis adaptor protein 15)
- DUSP14 (dual specificity phosphatase 14)
- SLC39A8 (solute carrier family 39 member 8)

Decreased expression (50):
- BBLN (bublin coiled coil protein)
- RARRES1 (retinoic acid receptor responder 1)
- KDM3A (lysine demethylase 3A)
- PAN2 (poly(A) specific ribonuclease subunit PAN2)
- NLGN4X (neuroligin 4 X-linked)
- COL1A1 (collagen type I alpha 1 chain)
- HSPA1A (heat shock protein family A (Hsp70) member 1A)
- ANKRD10 (ankyrin repeat domain 10)
- CTTN (cortactin)
- PIK3C2B (phosphatidylinositol-4-phosphate 3-kinase catalytic subunit type 2 beta)
- GPAA1 (glycosylphosphatidylinositol anchor attachment 1)
- SLPI (secretory leukocyte peptidase inhibitor)
- METRN (meteorin, glial cell differentiation regulator)
- NMU (neuromedin U)
- S100A8 (S100 calcium binding protein A8)
- FSD1 (fibronectin type III and SPRY domain containing 1)
- ALDH3B2 (aldehyde dehydrogenase 3 family member B2)
- FSCN1 (fascin actin-bundling protein 1)
- CAMP (cathelicidin antimicrobial peptide)
- LCN2 (lipocalin 2)
- ADD3 (adducin 3)
- CDK6 (cyclin dependent kinase 6)
- VPS28 (VPS28 subunit of ESCRT-I)
- S100A9 (S100 calcium binding protein A9)
- SOX4 (SRY-box transcription factor 4)
- SORL1 (sortilin related receptor 1)
- LYPD1 (LY6/PLAUR domain containing 1)
- SFRP4 (secreted frizzled related protein 4)
- CRISP3 (cysteine rich secretory protein 3)
- GALE (UDP-galactose-4-epimerase)
- TENT5A (terminal nucleotidyltransferase 5A)
- GOLGA8A (golgin A8 family member A)
- PTPRN2 (protein tyrosine phosphatase receptor type N2)
- PDLIM4 (PDZ and LIM domain 4)
- HSD17B11 (hydroxysteroid 17-beta dehydrogenase 11)
- COG2 (component of oligomeric golgi complex 2)
- PIH1D1 (PIH1 domain containing 1)
- RAP1GAP (RAP1 GTPase activating protein)
- TCN1 (transcobalamin 1)
- PDAP1 (PDGFA associated protein 1)
- FCGBP (Fc gamma binding protein)
- MDK (midkine)
- ZMYND8 (zinc finger MYND-type containing 8)
- TRIM2 (tripartite motif containing 2)
- IGFBP2 (insulin like growth factor binding protein 2)
- BAX (BCL2 associated X, apoptosis regulator)
- CDH11 (cadherin 11)
- HTRA1 (HtrA serine peptidase 1)
- FGFR3 (fibroblast growth factor receptor 3)
- KRT19 (keratin 19)
